Hnrnp Key Synthesis Mitosis GSE83493 1
Homo sapiens, Enrichr library RNAseq Automatic GEO Signatures Human

Study: GSE83493
Set type: genes differentially expressed between conditions of a GEO RNA-seq study

Up-regulated or higher (250):
EMP1, PCDH7, HIGD1A, KDM3B, TCF25, RDX, HP1BP3, EIF2S3, CYB5R3, CDC42EP4, AP000769.1, PPP6R3, DIO2, SLC39A10, RBM3, ANXA2, ASPM, CALM2, ATP2B4, PRSS23, ENG, CCN5, MT-CYB, CDC14B, MSLN,
ITGB1, CCNB2, GOLGA3, OGA, SUDS3, FURIN, HNRNPH1, TACC3, MT-ND5, SMAD3, AHNAK, ITGA3, CCNB1, USP9X, UBE2C, SMAD6, KIF20A, CENPF, UBE3C, G3BP1, NSUN2, GNAS, PTTG1IP, LRRC61, TMEM165,
YWHAZ, SACK1H, GDA, SH3GLB2, CDC25B, MACF1, SEMA3C, SEC23A, TUBA1B, HNRNPA2B1, CCNA2, PLAC8, PRC1, CD109, SORT1, PLEC, CLUH, LMNA, ACTC1, MAT2A, SAPCD2, TUBB6, HIF1A, MT-ND6, BUB1B,
PTEN, IL7R, LARP1, CLU, BUB3, FLNB, TPX2, ST6GALNAC6, KIF11, GSR, TKT, SKIL, TNFRSF1A, SMG1, ASPH, HNRNPU, PICALM, NUSAP1, KTN1, PLIN3, TUBB4B, BNIP3L, S100A10, MTCO1P12, MT-CO2,
TRIO, COL4A5, PPP1R2, USP8, INCENP, MTRNR2L12, PTPRJ, KRT7, TPM4, MYO1E, SLC12A3, ABCA2, BIRC5, SFPQ, SRRM2, CFB, SF1, ADAM10, FNBP4, CRIM1, DEPDC1, DDR1, CLIC3, SS18, SUN2,
TBL1XR1, KIF26A, MET, NNMT, ORAI2, CDYL2, SPTBN2, KNSTRN, GMPS, SLC30A1, CAPN2, ARL6IP1, CD44, PDE2A, LAMC1, MFSD12, CDK12, NUP98, ITPRID2, SLC25A6, MYO1G, CSPG4, HNRNPA1, MUC1, CDK1,
AC234582.1, A2M, HIPK3, HMGB3, ATP7A, NIPBL, HNRNPK, SLC38A2, ANLN, LXN, BMP1, ANKRD52, CDA, EIF4G1, TROAP, MT-ND1, FPGS, DAG1, SLC7A11, HNRNPA3, SRSF1, CTDSP2, PINK1, KPNA2, SMARCC1,
CHD4, PLK1, PLEKHA2, FLNA, PTGES, TIMP2, DDX17, AURKA, TOP2A, GPSM2, NEURL1B, NOTCH2, NCOR2, ATAD3B, MT-CO1, CD24, TUBB, MYO15B, NCLN, MT-ND4, RACGAP1, GSPT1, TAF1D, KRT80, FBN2,
PCBP2, MT-CO3, PLXNA2, COL5A1, AXL, HMGCS1, AP4E1, RYR2, L1CAM, FZR1, ADGRE5, C3, ARPC1B, CIT, ABCC2, PLBD2, COL7A1, CDCA3, MTCL1, SOAT1, SIPA1L1, HNRNPC, PODXL, AGRN, SFT2D2,
COL12A1, FBXO2, TXNRD1, GPRC5A, MUC16, NUMA1, LDHA, PROS1, SLC39A8, KIF14, HSPA5, STXBP5, SEMA3B, YWHAG, NHS, TUBA1C, MIB1, GATA2, FASN, ARIH2, RHOBTB3, HSPG2, HEG1, CPA4, CD59

Down-regulated or lower (250):
CGA, SERP1, NPM1, ICMT, RHOF, RPS8, ITPRIP, RPS3, RPL12, ANTXR1, RPS16, PIGX, RPL23A, PGAP2, RNF187, ASNS, CCND3, FAM107B, RPL17, ODC1, RPS7, RPL37, RPS3A, CHML, RPSA,
PDK4, SQSTM1, LRR1, ARHGAP23, TMEM209, RPLP0, PCSK1, PCNA, SLC16A6, RPL27, CREG1, RPS19, C8orf33, RPS2P5, RPL6, SLC38A5, RPL8, RPL24, EEF1G, CHCHD2, KRTCAP2, PHLDA2, RPL5, CRTAP, SAT1,
SLC30A5, TSC22D1, SIGMAR1, CALM1, RPS5, XXYLT1, PABPC1, RPL27A, YIPF6, EIF1AX, CENPH, SKP2, RPS15A, RPS12, XPOT, AHCY, ARF1, RPLP1, RPL13A, ANKH, SLC7A5, RPL37A, DTWD1, CCT8, CYB561A3,
DUSP1, HPDL, BMP2, SLC7A2, PHGDH, TNFAIP1, RTN4RL2, C1QBP, MTARC1, TOMM7, EEF2, GTF3A, PABIR3, ZXDB, MRPS6, IPO7, MCM7, PCID2, HAX1, EDEM3, TUBGCP4, C4BPB, RPL4, RPS17, CSRP1,
HMGA1, FCGR2A, LY6K, EI24, RPL14, LIPA, YARS1, PPT1, COPS7A, SLC35A4, SLC35H1, RPL28, CLN6, EIF4A1, POLR2G, LTAP1, RPS28, MFAP5, RPS13, PCLAF, TTC17, TRIP13, CHMP3, PNRC2, RPL10,
SLC35B3, IRAK1, RPS10, RPS25, RPS14, RPL15, DUSP4, ERGIC1, TPT1, PRELID3B, SLC1A3, LY6E, RPL30, RPS24, TMEM183A, RGS2, ATRAID, NACA, ACSL5, RAB27B, PARK7, RPL23, PAICS, RNF24, FSTL3,
RPL13, GGCT, IVNS1ABP, TDP2, FTL, RPL39, SLC25A36, MB21D2, RPS21, RPL32, CD55, RPL29, EEF1B2, TIMP1, ITGA1, RPL26, PHLDA1, TRIB3, BTBD3, TAF9, TCIM, HINT3, RPL22, TMED3, ASS1,
PPIF, TM4SF1, COA4, HSP90AA1, EEF1A1, RPL7A, TXNDC17, TEAD1, SLC3A2, BZW1, IARS1, ADAMTS5, RPS2, IFRD1, UBXN2B, CSE1L, NGRN, NAP1L1, ATF4, RPS27, TIMMDC1, RPS20, CNIH1, JTB, RPS23,
IMPDH2, ATP1B3, ALG3, RPS18, GPX1, PPDPF, RPL18A, TEX261, RPL21, COMMD9, COMT, ZNF28, KIAA1191, RIMKLB, CREG2, PTP4A1, SPOCK1, MCM2, PSPH, RPRD1A, CYSTM1, ACTL8, LRRC75A, NDUFB4, TGM2,
MYL12A, CLDN1, UBC, RPL41, RPS27A, RPL19, COTL1, EPB41L3, RPS15, ATP5MC2, ZNF641, LAMA1, MTCH2, TMEM38A, RPS26, RPS6, NR4A1, ASF1B, C5orf22, RPL18, PSAT1, SPCS1, R3HDM1, RPS4X, GNG12
